Gene set: Genes Up-Regulated In HD Markers In iPSCs GSE74201
Species: Mus musculus
Database: Enrichr library HDSigDB Mouse 2021
Study: GSE74201
Set type: gene signatures collected for Huntington's disease research
Resource: https://www.hdinhd.org/

Genes (41):
Lhx2 Hormad1 Kcnip3 Ccdc125 Tex101 Zfhx4 Casp8 Otos Prss21 Pth2r Comt Bahcc1 Fgfbp3 Ccdc158 Gbx2 Grem1 Foxr1 Lrp2 Lrrn3 Commd7 Pcdhgb5 Pcdhb3 Fkbp11 Ddr2 Pax8
Itga8 Fam187b Cyp1a2 Lix1 Zbtb16 Grhl3 Lef1 Myh1 Syt3 Mab21l2 Prtg Ccr1 Tfap2a Slitrk1 Cyp1a1 Dach1
